Set: Dexketoprofen
Species: Homo sapiens
Database: Enrichr library LINCS L1000 Chem Pert Consensus Sigs
Set type: genes differentially expressed after treatment with a drug or compound
Resource: https://maayanlab.cloud/sigcom-lincs/#/Download

Up-regulated or higher (244):
TSPAN7, PCGF2, DDIT4, HNMT, DNAJC12, CXCL8, GRIA2, ARHGEF2, CX3CR1, CRTAM, GPC4, STC2, MTHFD2, SNAP23, APOBEC3B, PDE4D, EIF4EBP1, NXT2, MMP13, HAUS2, CIT, P4HTM, CYFIP2, EYA2, RTN1,
RCAN1, PAK6, ENPEP, SHMT2, CXCL1, NQO2, ASPH, PCSK1, AFP, CENPX, RAB5IF, AQP3, SCRG1, VCAM1, CITED2, IDO1, FNDC3A, FKBP11, CCL5, TGFA, PSMB3, SLC39A14, TENT5C, GPD1L, UGT2B28,
SEL1L3, DUSP6, LOX, EHD3, SKAP2, NQO1, PRR5, IRS2, SLC2A3, CD27, POU2AF1, GCH1, EPN2, MAST4, KCNE4, PLXDC1, PCK2, CLIP2, GZMA, ABHD4, SRPRB, AIM2, CYBA, TNFAIP6, PSAT1,
CALU, PRDX4, CST7, LCK, CTH, DHDDS, FOLR1, AKAP12, SLC7A5, RGS4, PLK2, XCL1, PITPNC1, CD40, JMJD6, NR4A2, OLFML3, HSPA13, CD320, OSBPL10, IL2RB, SLC39A6, CDK14, NUCB2, RIPK2,
PLAUR, KCTD14, DUSP4, SATB2, WEE1, ALDH3A2, ADGRE5, MAFB, CCL20, CYP1B1, CADPS2, FOSL1, TFF1, PLVAP, PHLDA2, ATP8B1, TRIB2, GCLM, ISG20, CD38, ANKRD10, NOTCH3, ARMCX6, THY1, PTN,
OLFML2A, GPER1, S100P, CD2, PIR, EDNRB, KDELR3, AKR1B10, HERPUD1, MYC, KCNJ2, IGLL1, ASNS, CXCL6, FZD10, VPREB3, AKR1C3, HMOX1, PER2, STC1, SLC1A5, MYDGF, GLIPR1, CA2, FCGBP,
HMGCS1, EXTL2, TCF7L2, TFF3, CKAP4, PRF1, SELENBP1, UGT2A3, FGB, PLAT, CXCL9, FAP, CA12, RHOB, TSKU, PTPRN2, MFAP5, BMP2, CRABP2, CYP24A1, PLXND1, SLC3A2, PCK1, VEGFA, COXFA4L2,
CPNE1, PTP4A1, A2M, MCF2L, PDE4B, ADAM12, PLCB1, FABP7, XBP1, AKR1C1, CHAC1, CPE, MUC5B, SCAND1, DUSP5, LGALS3BP, DUSP2, TNFRSF1A, SLC7A1, ATF4, STK26, AMPD3, GALNT12, SLC1A3, ZNF91,
PHGDH, GALNT1, TRIB3, CEBPG, SLC16A4, SERP1, VAV3, EIF5A, INHBE, CD58, CDH11, RASGRP1, IKBKE, GZMK, JCHAIN, KCNK1, CD96, BHMT, RHOF, TIMP4, NCK2, SMCO4, KHK, POSTN, ADGRG2,
TENT5A, SELENOP, PDIA3, RAP2B, HAS2, ESR1, KDM5D, POLE2, SLC7A11, PRDX2, RCN1, WT1, CREB3L1, KAZN, BGN, PDGFD, GSR, NRP2, SLC4A4

Down-regulated or lower (245):
PEG3, DEPP1, ANXA3, LAMP5, NEBL, TACC3, LGALS1, PCP4, PDE3B, TCF21, GMPR, COBLL1, NMU, LAMP3, ADRB2, ABCA3, NAA15, IFI6, ATP5MG, IL1R1, MTUS1, SLC5A6, DCN, DLD, MGP,
CLTB, MMD, CETN3, KRT6B, KRT23, TBX3, LDHB, PLA1A, VTCN1, AOC3, WASF1, KRT5, DACH1, NOAZFP, LPIN1, CDS1, LMO3, DBI, SYNJ2BP, WFDC1, HLA-DQA1, KIF20A, PRKAR2B, CCL19, CRYBG1,
C6, MYO6, PNMA8A, KRT6A, IGF1, CES1, GRN, MCUB, SHB, MYRF, SPIB, CD53, CST6, CEP57, ADAMTS1, GSTM3, SPAG6, TPSAB1, DTX4, PPIG, GNAI1, SPRR2B, PTCH1, ADH5, IKZF1,
IL33, ZW10, FLRT2, PIK3R3, PBX3, FLRT3, ATP6V1D, CNOT4, SCYL3, GNAS, GPNMB, HBB, PELI1, CHRNA3, TOP2A, SLCO3A1, TMSB15A, FXYD3, WNT5A, STAR, GTPBP8, SPRR1B, S100A9, CLEC2B, AREG,
FAM171A1, EPHB2, UQCRB, MTERF3, FEZ1, TACSTD2, HACD1, SMAD6, ANXA5, C7, MAP7, STOM, PTGER4, FNBP1, HS3ST2, ZDHHC11, RBM34, LAMTOR3, TUBB6, HARS2, SCGB1A1, TKTL1, S100A2, LRRN3, BACE1,
NDUFB1, CSTA, ATP5MC3, NUDT9, NPY, LARP7, CDC25B, AFF1, RAP1GDS1, PRKD3, NEFH, BTG2, COLEC11, CHIT1, FCN3, PRSS3, KDM3A, TPSB2, ARHGAP29, AMIGO2, PRC1, CADM1, FILIP1L, PLA2G2A, PARVB,
NTAN1, PALLD, CRCT1, PRAME, MARCO, KLK3, F12, CCN5, MEIS2, ID1, L1CAM, APOD, CLIC3, RAB11FIP1, ID3, TRIM29, CCNG2, PDCD4, CFD, SPRR1A, EPB41L2, FASTKD5, SERPINA3, MN1, VAT1,
GSPT2, OXCT1, KRT14, IFI27, RBM5, RGS2, TIPARP, PLCL1, KLK10, FRY, GAL, CLCA2, S100A10, SESN1, DKK3, ASRGL1, DPYSL3, TLE4, MAOB, NR2F2, S100A7, SYNPO, COL7A1, KLK5, IFI30,
SRPX, AQP1, BRD8, FDX1, DNAJA3, CENPF, NUP85, TJP2, TUBA1A, KRCC1, LUM, EPB41L4B, PLAAT3, B2M, JPT1, IL13RA2, GADD45B, CLEC10A, CD9, SERPINA5, S100A8, CDC42EP3, SLPI, SEMA3C, SNCA,
S100A12, KLK2, BID, GAB2, GRK5, SDCBP, EIF3D, TMEM45A, PPL, G0S2, PTGDS, ATP5PB, CCDC85B, ABCA8, FOXF1, ARTN, EFEMP1, PCDH9, AHNAK2, LCN2
